BRD-K67537649_-666_MCF7_24.0_h_10.0_um
Homo sapiens, Harmonizome dataset LINCS L1000 CMAP Signatures of Differentially Expressed Genes for Small Molecules

Set type: small molecule perturbation
Association: gene-small molecule associations by differential expression of gene following small molecule perturbation
Measurement: gene expression by L1000 assay

Increased expression (34):
PSAT1 KLF6 PHGDH SCD IFRD1 MAFF LDLR HMOX1 CDK6 SEL1L3 EGR3 JUNB 1060P11.3 ASS1 RARRES1 RNF19B HMGCS1 CHAC1 LOC100505650 SFRP4 SCNN1A PPP1R15A ATF4 FABP7 IER5
SFRP1 MYBPC1 PDE4B ATF3 FABP4 LPIN1 MAST4 PYGL DUSP4

Decreased expression (6):
- SUV39H1 (SUV39H1 histone lysine methyltransferase)
- H4C3 (H4 clustered histone 3)
- UBR7 (ubiquitin protein ligase E3 component n-recognin 7)
- MAGEA3 (MAGE family member A3)
- HOXB2 (homeobox B2)
- CA12 (carbonic anhydrase 12)
